Set: CD99P1-ASO_G0223773_07-DEGs
Species: Homo sapiens
Database: Enrichr library FANTOM6 lncRNA KD DEGs
Set type: genes differentially expressed after knockdown, knockout, mutation or overexpression of the named gene
Resource: https://fantom.gsc.riken.jp/6/

Down-regulated or lower (39):
- CTHRC1 (collagen triple helix repeat containing 1)
- PON2 (paraoxonase 2)
- TRAPPC10 (trafficking protein particle complex subunit 10)
- TRMU (tRNA mitochondrial 2-thiouridylase)
- IMMT (inner membrane mitochondrial protein)
- TMEM47 (transmembrane protein 47)
- ADCY9 (adenylate cyclase 9)
- CDC42BPA (CDC42 binding protein kinase alpha)
- PABIR2 (PABIR family member 2)
- PIK3C2A (phosphatidylinositol-4-phosphate 3-kinase catalytic subunit type 2 alpha)
- MYO18A (myosin XVIIIA)
- MIR199A2 (microRNA 199a-2)
- FCHO2 (FCH and mu domain containing endocytic adaptor 2)
- PGRMC2 (progesterone receptor membrane component 2)
- NUB1 (negative regulator of ubiquitin like proteins 1)
- ECH1 (enoyl-CoA hydratase 1)
- MTA3 (metastasis associated 1 family member 3)
- RAF1 (Raf-1 proto-oncogene, serine/threonine kinase)
- WASF3 (WASP family member 3)
- KPNA3 (karyopherin subunit alpha 3)
- SLC7A5 (solute carrier family 7 member 5)
- TTLL5 (tubulin tyrosine ligase like 5)
- RECK (reversion inducing cysteine rich protein with kazal motifs)
- SLC2A10 (solute carrier family 2 member 10)
- PJA1 (praja ring finger ubiquitin ligase 1)
- LARGE1 (LARGE xylosyl- and glucuronyltransferase 1)
- EHBP1 (EH domain binding protein 1)
- CAMTA1 (calmodulin binding transcription activator 1)
- TTTY14 (testis expressed transcript, Y-linked 14)
- ZC3H6 (zinc finger CCCH-type containing 6)
- DOCK10 (dedicator of cytokinesis 10)
- STRN3 (striatin 3)
- FBLN7 (fibulin 7)
- XPOT (exportin for tRNA)
- ULK1 (unc-51 like autophagy activating kinase 1)
- CCDC149 (coiled-coil domain containing 149)
- DAG1 (dystroglycan 1)
- ITGB3 (integrin subunit beta 3)
- UQCC2 (ubiquinol-cytochrome c reductase complex assembly factor 2)
